Cortisol
Homo sapiens, Enrichr library LINCS L1000 Chem Pert Consensus Sigs

Set type: genes differentially expressed after treatment with a drug or compound
Resource: https://maayanlab.cloud/sigcom-lincs/#/Download

Up-regulated or higher (246):
TM4SF4 FLNA PPBP HP DNMT3B PCOLCE2 ITGAM CXCL12 SLC6A8 RPS26 DEFA4 IFI27 CES2 FHL1 IFI6 MT1M HSD17B2 ZNF586 PLIN2 PRDX3 ARG1 RNF11 SPRR1B ATP6V0E2 ADH1C
FOXJ2 CXCL14 FOLR2 ADIPOQ EFCAB14 RNF128 FAM117A ZNF512B GATA3 S100A12 AHNAK2 S100A7 KRT5 FGB OXTR AK4 CREB3L1 TFF2 KRT6A CCN3 HMG20B SIVA1 CEP170B ECM1 REG1A
GKN1 TCN1 STAB1 CDK2AP1 DNAJA3 LYVE1 CANT1 CYP3A4 ITIH1 TIMM22 METRN LRRC17 MT1G MT1H ALDH8A1 SPOCK1 KRT2 COL15A1 ADH1B PROS1 G3BP1 F12 CREB3L2 MIA MICALL1
CYP2C9 RPA3 CA2 GRWD1 PRR7 OASL ANXA9 COL5A3 HOXC10 FOXG1 DHRS7 PTPRZ1 LPL MAGEA3 PAH TTR ALDOB KCNJ15 NFE2 GPR183 CDSN KDM5D GOLGA8H IL1RN PHLPP1
CAMK2N1 GLUD2 POSTN TNFRSF11B ATP10A SCG2 KCNK1 ADAMTS5 CALB1 ADH1A FABP4 MCM4 F13A1 ADGRE1 GHR HPD ASPN HAL HLA-B GPATCH8 WDTC1 RBP4 CD163 IL1R2 FMO4
FKBP11 SDC3 CYP3A5 LBP BCHE TSPO ECI2 AZU1 RNASE2 RAB11FIP3 XAF1 LYN KDELR1 PPL REG3A MYCN AKR7A3 SAMD4A GC SGCB UGCG TNS3 TYRP1 SLC2A4RG PLAU
QDPR HPX LGALS4 MT1HL1 PFKFB3 PWP1 MXRA7 GPI FTL AQP9 KRT14 BABAM2 ANKRD28 ANXA10 DECR2 ETNPPL KRT1 GSTA1 NETO2 RASA1 GYPC SLC2A2 FLT3 HLF PPIF
CPQ ASPH SIX3 BHMT SERPINB2 SLC39A14 GALNT10 MEX3D CHD1L MAGEA12 MGST3 TIMP2 AKR7A2 ZNF43 PLAC8 BLNK CDC20 MUC5AC GLUL DFFB GPC4 GLUD1 ARHGEF6 CD36 MAGEA6
ZMYM2 COMT APOB CFD BTNL8 ZNF91 FGF1 MT1E GPM6B CTSE SCRG1 CD9 COL2A1 PIK3R1 APOC3 FAM3C HPR HMBOX1 NF2 TMEM50B PLIN1 CTSG TREM1 SPINK1 VKORC1
MTTP G0S2 MT2A ATP8B4 FOSL2 FGFR1 NT5E LYPLA1 MT1X SULT2A1 VNN1 ORM1 FABP5 MME SERPINC1 RBKS VRK3 SPRR2B ARL6IP1 MT1F PBX3

Down-regulated or lower (247):
ABCC4, ABHD6, ACP5, ADA2, ADAMTS1, AEBP1, AGR2, AKR1C3, ALCAM, ALDH1A3, ALOX15B, ALOX5, ANKRD10, ANOS1, ANXA3, AOPEP, AQP3, ARB2A, ARHGEF3, ASNS, ASRGL1, ASS1, ATF3, AZGP1, BASP1,
BCL11A, BHLHE41, BMP4, CASK, CCL19, CCN1, CCNB1, CD1E, CD38, CD40, CDC42, CDKN2AIP, CDS1, CEACAM5, CEACAM6, CEACAM7, CEMIP, CFB, CFI, CHI3L1, CHIC2, CKB, CKS2, CLDN4, CLGN,
CLIC4, CLIC5, CNDP2, CNTNAP2, COCH, COL6A2, COL6A3, CSGALNACT1, CSRP1, CTSZ, CXCL1, CXCL13, CYBA, CYP1B1, DEGS1, DHCR24, DHRS2, DIPK1A, DPYSL3, EDNRA, EGR2, EHF, EPCAM, FAIM, FAM171A1,
FBXO21, FIS1, FKBP5, FLRT3, FOLR1, FOSB, FRZB, FUT8, FZD10, GABRE, GAS1, GGT1, GLRX, GPRC5A, GTPBP8, HLA-DQA1, HNMT, IARS2, IDI1, IFI16, IFRD1, IFT57, IGFBP4, IGSF6, IL13RA2,
IL1R1, IL7R, INHBA, INSR, IPO13, ISG20, JAG1, JAK1, KAZN, KIF5B, KLK11, KLK6, KLK8, KRT19, KRT81, KYNU, LAMP3, LBH, LCN2, LGALS2, LGR5, LIMCH1, LXN, MALL, MANSC1,
MAP7, MEIS1, MEIS2, MMP7, MPZL2, MSLN, MSMB, MUC16, MYH11, NDC80, NDNF, NEBL, NEDD9, NEFH, NMRK1, NNMT, NOTCH1, NR2F1, NR2F2, NR3C1, NR4A1, NR4A2, NRP1, NUPR1, OLFM4,
P3H2, PARM1, PCNA, PDLIM3, PDZRN3, PER2, PIP, PLA2G2A, PLAAT4, PLAT, PMP22, PPM1D, PRPF4, PTGDS, PTGS2, PTPRM, RAP2A, RARRES1, RBP1, RETREG1, RFK, RGCC, RHOBTB3, RIN2, S100P,
SC5D, SCD, SCNN1A, SELENBP1, SEMA3C, SERINC5, SERPINE2, SERPINF1, SFRP4, SH3YL1, SIK1, SLC16A4, SLC16A5, SLC1A1, SLC25A46, SLC38A1, SLC7A5, SLC7A7, SLPI, SNX7, SOX11, SPA17, SPOCK2, SRD5A1, ST14,
ST6GALNAC5, STEAP1, STON1, STXBP2, SULF1, SVIL, TARP, TBC1D31, TBC1D4, TBC1D8, TBC1D9, TBPL1, TENM4, TFRC, TGFBI, TGM2, TKT, TM4SF1, TMBIM4, TMEM243, TMPRSS2, TMPRSS3, TMSB15A, TNIP1, TOMM34,
TOX3, TPM2, TPPP3, TPSAB1, TPSB2, TRAF5, TRIB3, TRIM2, TSPAN8, UCP2, USP6NL, VEGFA, VLDLR, WFDC2, WLS, WNT5A, WT1, YME1L1, ZDHHC11, ZDHHC6, ZFPM2, ZSCAN31
